# KCNE3

Organism: Homo sapiens
Source: Harmonizome dataset LINCS L1000 CMAP CRISPR Knockout Consensus Signatures
Set type: gene perturbation
Association: gene-gene associations by differential expression of gene A following perturbation of gene B
Measurement: gene expression by L1000 assay

potassium channel, voltage gated subfamily E regulatory beta subunit 3. Voltage-gated potassium (Kv) channels represent the most complex class of voltage-gated ion channels from both functional and structural standpoints. Their diverse functions include regulating neurotransmitter release, heart rate, insulin secretion, neuronal excitability, epithelial electrolyte transport, smooth muscle contraction, and cell volume. This gene encodes a member of the potassium channel, voltage-gated, isk-related subfamily. This member is a type I membrane protein, and a beta subunit that assembles with a potassium channel alpha-subunit to modulate the gating kinetics and enhance stability of the multimeric complex. This gene is prominently expressed in the kidney. A missense mutation in this gene is associated with hypokalemic periodic paralysis. [provided by RefSeq, Jul 2008] (NCBI Entrez Gene Database, 10008)

Increased expression (249):
CA2, S100P, CSTA, TUBB2A, TMEM176B, ENPP2, NUSAP1, MMP12, TMEM176A, ADM, PAK1, CCNB1, TCN1, GATM, H2AC6, AOC1, LYZ, S100A2, LTF, PRDX2, DCK, SLC6A8, DSP, KRT6A, S100A9,
SKIC8, CALB1, MARCKS, LCK, NOTCH3, CSRP2, VCAM1, GPI, S100A7, S100A8, TIMM9, MAGEA3, NRN1, MME, CCNG2, MAL, CRIP1, RASGRP1, CXCL10, CTSH, BIRC3, TGFBI, CAMK2N1, CEMIP, VDAC1,
CHAC1, COXFA4L2, PLBD1, SERPINB5, FXYD3, IL1RN, AQP3, GPR37, USP18, RPS5, SCD5, CLNS1A, PI3, PPP2R3C, ADH5, CST1, SNX11, FOXG1, IGFBP2, LYPD3, CDKN3, FXYD2, ZNF277, CD3E, KRT1,
KRT5, CXCL5, GNLY, GPX2, CLEC4A, SSX1, CYB5A, PGF, ADAMTS5, S100A10, TBC1D31, F13A1, TSPAN6, F5, SERPINB3, ASNS, NEBL, NQO2, GSTT1, FSCN1, DNAJB9, IFI30, HTRA1, TNFAIP2, BANK1,
LGALS4, SCO2, RAB25, TAGLN2, LCP1, DKK1, FGFR3, STC1, DHRS7, MUC5B, SORD, APOBEC3G, KYNU, NMD3, CYP4F3, PRF1, NKX3-1, RNASE6, HILPDA, STC2, INHBB, RNF128, NDUFB5, COL15A1, SPRR1B,
HOXB7, PHLDA2, ERAP2, POLR2I, OSTF1, RFC2, WARS1, KCNJ15, VPS8, LYPLA1, SPATS2L, SLC2A1, NREP, RNH1, RGS3, BLVRB, RPL36, ANXA2P2, COL21A1, PLVAP, LTBP1, GJA1, ACTA2, GM2A, H1-0,
TBCA, GGH, POLR1D, MYL6B, PSAP, WNT5A, BPGM, MAGEA12, OPHN1, IRF7, CD8A, HPRT1, KRT10, F2RL1, FCGR3B, ALDH2, IL1R2, RPS4Y1, NSA2, TXN, NDUFA3, DAXX, RPL29, POPDC3, GALNT12,
LYRM4, CNN2, KDM5D, MRPL40, GSTA4, CXCL8, EIF1AY, H2AC25, SLC4A4, RAB32, CTSV, SERPINB4, EGLN3, TM4SF4, CLEC7A, APOBEC3A, POSTN, ATOX1, FKBP11, CDKN1A, SLC18A1, BUD31, LGALS2, ACOT7, LEF1,
H2BC5, ATP6V1F, MPC2, ABCG2, FYB1, ATP6V1D, PYCARD, IFITM1, ANXA10, TFDP2, TMSB15A, DIPK1A, GCNT3, SLC4A1, PARL, THY1, PITX1, IL15, COX6B1, CST7, S100A14, H2BC12, FGL2, BTG1, HSPA2,
S100A12, COCH, SLC31A2, SLC25A46, RELB, MS4A1, LY6D, RCBTB2, RNF14, FCN1, IGBP1, TESC, WNT5B, SCEL, SLC17A3, VWA8, CCNB1IP1, TRIM16, RPL14, NEDD9, POLR2L, ATF4, BCL11B, MGAM

Decreased expression (249):
APOD, WT1, MT1M, KANK1, SORBS1, C3, SPON1, TSPYL5, TM4SF1, DLK1, NFIB, PDGFRL, ZBTB16, LAPTM4B, MSLN, SFRP4, FABP4, CHRDL1, ESR1, SYNM, THBS4, CD320, PBX1, CFB, ENPP1,
SCUBE2, AZGP1, DPYSL3, NBPF10, PTK2, POLR2D, CLU, PDLIM3, RNPS1, MYH10, MT1E, APOA1, ADIRF, FHL1, FBXO21, MN1, NAV2, CD9, GPRC5B, VTCN1, PXDN, ST6GAL1, ADIPOQ, CNN3, SLC43A3,
MAOB, ZCCHC24, BTG2, HSD17B11, PFKFB3, SLC26A2, PCNA, KRT18, GREB1, SPRY1, ARID4A, CSRP1, OXTR, SLC38A1, SCGB2A2, NTRK2, LDOC1, FASN, GPC3, DHCR24, PMP22, NSDHL, ID4, DDX42, SFRP1,
ACSL5, TIMP1, CBX5, LYPD1, TMED5, KIF14, ALB, UGDH, CILP, SMC1A, TGFBR3, SPRED2, CPE, CAVIN1, ARHGAP29, CYP4B1, GBP2, SIK1, SCGB2A1, EIF5B, HOXD1, OBSL1, PTN, PTPRE, FILIP1L,
SST, CIDEC, CBS, TRIO, PLA2G2A, TGM2, GAS1, SERPINA3, MFAP5, ELK3, PLIN1, EPN2, PDPK1, SCGB1D2, ABCC4, IRAK1, BST2, CYP1B1, XIC, PCK1, ADCY9, TXNDC9, FABP1, NBL1, TARDBP,
DEGS1, ADH1B, MUC16, MEF2C, ANPEP, C7, DNMT1, CHD4, AOC3, PPFIBP1, MEIS1, SORL1, SUCO, ATP2A2, THOC2, GNG11, TNC, GCG, NPY1R, CXCL14, ST6GALNAC5, NASP, OSMR, IRS2, RAI2,
FUT8, GUSB, ZNF532, RET, SVIL, APOC3, PDE10A, MGLL, SLC35E2B, ATRN, ZCCHC14, CHI3L1, SLC24A3, CELF2, NPAS2, HIP1, XPNPEP1, AHSG, MYH11, ADGRG6, GNG12, ATP1A2, DDX3X, MBL2, PIP,
SFPQ, NOTCH2, MGP, ADGRA3, HNRNPA1, TMEM158, SCARA3, SEMA3C, HOXA5, ELF4, GPD1L, LPIN1, TFPI2, PRG2, CASP10, CELF1, NOTCH2NLA, SLC5A6, PAPSS2, TSC22D1, MAVS, CITED1, IL1R1, APOB, FAM171A1,
PTDSS1, PLAT, AIFM1, OGN, CLIC5, SCG5, USP22, MPRIP, STK10, ZNF217, ST3GAL1, TMOD1, ELAC2, CNTN1, BHLHE41, CDS2, ASCL1, DPT, PALMD, ERG, PHTF2, FARP1, SRPX, ZW10, PROM1,
PPP1R1A, ARHGAP1, AKAP13, IPO9, NPR1, RPL10, TBC1D8, IL6ST, CRIM1, MACF1, CRMP1, BRD4, PDGFRA, VCL, GNA11, GOLGA8A, SSPN, TFAP2C, NNMT, EIF4G1, MSN, RERE, TULP3, SEC24D

Link: https://ncbi.nlm.nih.gov/gene/10008
